# Ribociclib_LS 180

Organism: Homo sapiens
Source: Harmonizome dataset Tahoe Therapeutics Tahoe 100M Perturbation Atlas
Set type: drug perturbation
Association: gene-drug perturbation associations by differential expression of gene following drug perturbation
Measurement: gene expression by RNA-seq

Ribociclib perturbation in LS 180 cell line (Tahoe Therapeutics)

Increased expression (100):
PTMA, HSP90B1, HSPA5, KRT8, TPT1, HSP90AA1, EREG, TMSB10, B2M, RPS6, ACTG1, ANKRD11, RPS8, MUC5AC, GPHN, RPS12, NCOR1, SLC12A2, CALR, GFPT1, GARS1, COG5, RPL34, SETD5, PRRC2C,
RPL9, RPL36A, S100A6, RPL37A, IARS1, RPLP2, RPS25, RPL7A, RPS3, GOLGA4, OGA, RPLP1, RPL5, JMJD1C, CTNND1, RPL36, YWHAB, CALM2, CTNNB1, RAD21, ANKRD10, PUM2, GPBP1, NFAT5, UBE2D3,
NPEPPS, RPL23, MARK3, ROCK2, MDM2, RPL32, PHIP, CD47, RPS24, S100A10, SENP6, RPL35A, RBM25, UBA6, RPS2, LUC7L3, RPL21, UBE2H, NAP1L1, RPS27A, NF1, LSM14A, MTDH, RAB6A, MAP4,
PDE4D, TNKS, NEMF, UBE2B, RPL26, FHIT, SSR1, NPM1, RPL31, TNPO1, RPS16, PA2G4, GBE1, RPS21, IER3, DNAJC1, PSMD14, S100P, TMED2, VMP1, ECT2, KMT2E, ZFC3H1, RSRC1, KTN1

Decreased expression (100):
LDHA RPL3 FLNB FAT1 KRT18 VEGFA HDLBP ITGA6 NDRG1 LOC112694756 RPL13A PHLDA1 SPTBN1 NALF1 MYO1E MPRIP ANTXR2 SRRM2 MYH9 AHNAK LMO7 CANX ANXA11 HNRNPA1 SLC2A1
EEF2 PLEC RPL18A ANXA2 EZR CADPS FTH1 ATP1B1 TNFRSF21 HSPA8 CEMIP APLP2 NCOR2 PPP1R15A FLNA ATXN1 EEF1G PRSS3 DHX15 PSD3 RPL4 DDIT4 EMP1 MCL1 MUC17
MYO18A TBC1D22A EEPD1 POF1B GNPDA1 RPL11 TIPARP CLDN7 LAMA4 ATP2B1 ERRFI1 GREB1L YBX1 PTEN TXNIP TRIB1 MANF MYO1D KDM4C CD55 ESYT2 TRAK1 S100A14 GLS2 SHB
AGRN SLC5A3 RALGAPA2 RPSA FUT3 GRIN2B MRPS6 SERPINB5 SLC7A11 XPC UNC13B RNF217 QSOX1 TCF7L2 SPTAN1 CYP3A5 ARHGEF10L PTPRK MPZL3 PLS1 MACF1 INSIG2 FAM114A1 EFNB2 ELF3
